Organism: Homo sapiens
Source: Enrichr library LINCS L1000 Chem Pert
Set type: genes differentially expressed after treatment with a drug or compound
Resource: https://clue.io/

Up-regulated or higher (26):
ABI2, ADH5, AMOT, BATF, CACYBP, CALML4, CBFA2T2, CBLL1, CEP104, CLPX, DLGAP1, DLGAP4, DR1, DSG2, DUT, EFCAB11, EPAS1, ERG28, HSPH1, LTA, MLEC, NOTCH1, SMC1A, SNCA, TDRD3,
TMEM97

Down-regulated or lower (31):
APOE, BCAT1, CARMIL1, CD163, CD44, CD84, CDC42, DSN1, EED, EPS8, FAM234B, HBS1L, HLA-DRA, HMBS, ITGA5, ITGA6, KARS1, KAZN, LOX, MCTP1, MIS18A, NAV2, NCK2, NPBWR2, OR2W1,
PMP22, SEC61A2, SH3BP5, SMNDC1, TSPAN4, ZSWIM1

Gene set: CPC017 HT29 6H-dichlorobenzamil-10.0
